Organism: Homo sapiens
Source: Enrichr library LINCS L1000 Chem Pert
Set type: genes differentially expressed after treatment with a drug or compound
Resource: https://clue.io/

Up-regulated or higher (127):
ACSBG1 ACSF2 ACTL7A ADCY3 ADIPOR2 AFF1 AGK AGTPBP1 AK2 ALDH4A1 ALG12 ALPG AMPD3 APOE APOF ARF6 ARHGEF17 ART3 ASAP2 ATP2A3 ATP2C1 ATP5PO ATP6V0A1 ATXN7L1 BCL2L10
BHLHE40 BLK BTD C7 CA2 CA3 CA4 CAPN1 CAPN10 CAPN5 CASP6 CAV2 CCDC6 CCNH CD209 CD52 CDC42BPA CEP43 CFAP68 COMMD4 CPLX2 CRTC1 CTTN CXCR5 CYP3A4
DAPK1 DDR2 DGKD DIMT1 DIP2C DNAH7 DNPEP DPT DPY19L1 DRD3 DSTNP2 DTNA EDA EEA1 ELF2 ERO1B EXD3 EXT2 FAM182B FCAR FGFR1 FOSL1 FUS FZD9 GET3
GGA3 GNLY GOLPH3L GPER1 GTPBP1 H2AC14 H2BC8 HAVCR1 HDAC6 HNRNPA0 HOXD1 HSPA1L HTRA1 IFNW1 INPP5D JPH3 LPAL2 MAB21L1 MAPRE3 MTHFR NFATC3 NUCB2 PDX1 POU5F1P4 PPFIBP2
PPIA PRAMEF11 PRR14 PSMG1 PTGES PTPN21 PWP1 RHO RPL37 RTL8C SKP1 SLC19A1 SMC1A SPICE1 STEAP1B SULT1E1 TALDO1 TANC2 TBC1D31 TES TM9SF1 UBL4A UBR5 VEGFB WNT6
ZCCHC24 ZWINT

Down-regulated or lower (185):
C14orf93, RPA1, EDDM3B, HNRNPH2, RSRP1, OSER1, CCHCR1, CNIH1, CASQ2, SQOR, CORIN, AMZ2, EDEM3, NPEPL1, MNAT1, SLC2A6, BMP3, ANXA11, BTC, ETF1, CCL18, CASKIN2, COPZ2, HAUS7, ARHGDIA,
RPN1, GMNN, ASB9, EXT2, GJB5, TMEM109, TSPAN3, ANGPT1, FGA, CADM1, CDKN2A, SNCA, RREB1, DNAJB1, ATP11A, ABCG1, ATP2A2, ABCC6, DRD1, COLGALT2, HROB, FGF18, TMEM258, CALM1, ELAVL4,
CDC40, AIMP2, FLAD1, ARHGAP29, GRN, CROCC, BRAP, NKAPD1, DLGAP1, ALOX15B, MAPK13, BATF, ETV6, DPY19L2P2, TCP11L1, POLD4, CHN2, APC2, MSH6, ESS2, AP1M2, TIGAR, ERAL1, DSG2, P4HA2,
THAP11, HLA-DRA, XBP1, DNAJC9, GAS7, RNF167, TENT4A, DTX3, FBXL12, ADH1B, RITA1, CRBN, CLSTN1, ANKRD36BP2, EPS8L2, ASRGL1, CCKAR, DNPH1, CNTN1, ADAM3A, ITGA4, ESRRA, CIZ1, KLK13, EIF2B2,
CRYZL1, NOP14-AS1, ETS2, CEP135, CCND3, AMOT, CDK5RAP3, AJAP1, FDFT1, ADH5, EXOC6B, ADRA1A, CHMP6, FLJ42627, APC, FICD, BCKDK, CCL8, KNOP1, CAT, AHNAK, IARS1, CLTA, DFFB, EPAS1,
F8, GHR, CBFA2T2, STIMATE, CHL1, AURKA, MAPKAPK5-AS1, GCNT3, NAXD, EXOC2, GLRX3, HADHA, CMKLR1, BTF3, NOTCH1, REEP4, CIAPIN1, FADS3, BNC2, GPATCH2L, KPLCE, PKLR, FAM86C1P, CPS1, HLA-B,
SSBP2, BUB1, MAIP1, GEMIN4, NUP133, BARX2, FOXA2, NALF2, FARSA, ADCY2, BZW1, CTNND1, CYP21A2, AKT1, LDAH, JMJD7, DCK, CA12, DLK2, DPP6, ZDHHC6, EXOSC5, NUP93, ETV3, HFE,
CHCHD7, SLC52A1, ARHGAP28, ADISSP, CD28, E2F4, DRAM1, DUSP4, CFLAR, REX1BD

Gene list: CPC006 HA1E 24H-ku-0063794-10.0
